Organism: Homo sapiens
Source: CM4AI KOLF21J CRISPRi Gene Perturbation Atlas, Harmonizome

Up-regulated genes (272):
OPN1SW, TMCO1, SPDEF, EFCC1, CMPK1, MSANTD1, PUS10, LPCAT2, SMYD1, STRC, RHOF, TMEM100, SYT8, CFAP47, SIGLECL1, HIC1, NFKB1, CFI, SLC9C2, ERFL, MAS1, DNAAF1, MYRIP, SMIM35, SEC23A,
TBX19, IFNL2, CCDC15, PPP1R3A, SLC28A3, DSG1, AWAT2, FOXP2, RASGRF2, DUS4L, PASD1, PABPC1L2A, AQP1, SPAG8, MR1, PRAM1, BRCA1, EBI3, WNT10B, TEX11, DACH2, ZNF705B, GFAP, GFI1B, PGBDF,
SYCP3, KCNK15, SLC17A8, MAGEE2, TBX15, FOXE3, VSX1, SERPINB9, TAF7L, NOL7, PRSS22, KCNJ10, HKDC1, AVPR1A, SLC52A2, ITPKA, RNASE11, TGIF2, ANKRD1, ITSN1, PCDHB4, DTNA, LRRC32, TMOD4, CDC34,
TMT1A, WDR86, STK39, MYT1L, CLEC4D, CPZ, C3orf22, GATA6, FAM187B, ADH6, PPFIBP1, SLC17A6, LRRK2, SLX1B, CDH17, SH3TC2, RGS4, SNAI2, RCAN1, LHX2, OR10H5, H2BC4, ZP2, SQOR, ZNF205,
CCDC38, TMEM238L, DEFB107B, TBX20, RGL4, C11orf16, PLEKHA1, SLC25A32, OR10A4, TMEM259, PRSS21, IL36B, BTG4, ANXA2R, ALDOB, WNT4, MBD3, POPDC2, OASL, KIF17, PRRT1B, COXFA4L3, DAO, BOLA2, SLC14A1,
OCA2, PRCD, CTXN2, KCNF1, TUBB8, MCM4, LTN1, PITX2, OR51I2, SIRPG, TTR, NWD1, MGAM2, PPP1R14D, INSRR, DCAF8L2, C22orf42, IL33, CIMAP1B, ZAR1L, LRMDA, MOCS3, GP2, HCRTR1, FARP2,
ASB14, ASPA, MAGEA2B, CLEC20A, C2orf78, TNFAIP8, HTR1B, CCDC22, GZMM, DLX2, ECE2, ASGR1, GJB7, SLC30A10, HIVEP3, NPIPA9, NKX6-2, CIDEA, DLK2, CAMK1, THBS1, MMP3, GDPD4, HMGB4, SPATA31G1,
TRIB3, MUSTN1, WFDC10A, UCP3, AVP, ZAP70, COX8C, TBPL2, SPRY4, DNAJB14, LRTM3, HES2, FAM131C, PROZ, MAGEA10, TBX22, ZC3H11B, NUDT18, KLHL10, PCLO, ENTPD2, TNS4, TMEM184A, GPC6, CXCL6,
ACKR3, EXOC3L4, APOA2, PNMA8C, LTB, MEIG1, ANKRD61, ANKRD18B, NOS1, DHRS11, UGT8, CELA3A, ETV3L, PADI6, PCK1, ARHGAP22, SLC25A41, DNAJB6, FAM167B, TBXT, CCDC197, COL25A1, TZMP1, NOTCH2NLR, EGFL7,
FBXL4, LMNTD1, CNBD2, OR2A7, NT5C2, CRTAM, NAA30, IP6K3, SPRR2A, GNLY, LTF, PLAAT2, GDPGP1, VXN, OPN5, KCNE2, TTC22, SMIM29, EHD4, LYPD5, PODN, BMPR1B, LOC107986837, TIGD3, OR52E5,
KIAA2012, LRRN4, PGA5, SAG, SYNGR4, PIWIL4, SLC46A3, RTN4RL2, MEIKIN, RBFOX3, TAF7, TMPRSS7, NGB, RAB41, ACRBP, PAPOLB, AKR1B15, CYP3A43, VWCE, LRRC37B, ANKRD55, CALD1

Silenced gene: H2BC26
